Gene set: BRD-K49094915_-666_PC3_6.0_h_10.0_um
Species: Homo sapiens
Database: Harmonizome dataset LINCS L1000 CMAP Signatures of Differentially Expressed Genes for Small Molecules
Set type: small molecule perturbation
Association: gene-small molecule associations by differential expression of gene following small molecule perturbation
Measurement: gene expression by L1000 assay

Increased expression (5):
ADAMDEC1 BNIP3 COXFA4L2 PIGR VGLL4

Decreased expression (7):
ANXA1, 1060P11.3, SERPINA5, OSBPL8, ADD3, CXCL12, AZGP1
